Organism: Homo sapiens
Source: KEA3, L1000FWD kinase drug targets library
Content: genes that change under drugs that target the kinase (L1000)

Genes (458):
TWIST1, IFITM1, MAN1A1, ZNF532, TCN1, ENPP2, RNF128, CAVIN3, ADI1, DMAC2L, CTBS, MCCC2, ACSL1, ACP3, AHNAK2, UBE2A, PLAAT3, RAB31, WARS1, RBM34, TBC1D31, HGD, ABLIM1, THAP11, AHCYL1,
RBP4, ICAM1, STAT1, FGFBP1, NELL2, NRP1, EBP, IGF2BP3, GCA, LY6E, PTK2, OAS1, IL18, SERPINH1, NFIC, ALDH6A1, CHN2, SCEL, STAT3, LRPAP1, TLCD3A, ALB, CTSB, RGS3, PDZK1IP1,
RBPMS, SSX2IP, IL1RN, SPTSSA, CRYAB, NRIP1, TNFSF10, VAMP8, AKR7A3, GNB1, PDLIM3, TEX10, ST3GAL6, PPP1R12B, CASP1, RAB38, COL10A1, SREBF1, CSTA, GABRE, CYTL1, DDB2, SLC43A3, AKR7A2, SF1,
SORBS2, CALD1, SRPX, MTHFD2, ADGRE5, EIF5A, NPR3, CALCA, TFAP2A, SPINK5, GIMAP4, RGS5, UCHL1, POPDC3, SLC1A3, IFI16, SLC16A1, RHOB, FOCAD, NYNRIN, LAGE3, SOX4, CPVL, SFRP1, DCK,
SRSF7, RTP4, ADAMTS5, SPRR1B, WDR47, TFPI2, TMEM97, PTGIS, CNP, PEA15, PDGFD, SLC26A3, SLC25A4, CHI3L1, GUCY1A1, SLPI, LOX, AKT3, N4BP2L2, TOB2, PTCH1, CALM1, MAB21L2, TOR1A, CRIP1,
BEX3, FKBP1B, EFNB2, POSTN, DCXR, TRIP10, CXCL10, CFLAR, FHOD3, CNN1, APOLD1, APOE, PPP3CA, TUBB2B, QDPR, H2BC5, H3C10, MRPS16, CASQ2, TUBB6, FADS1, NPM1, METRN, ID1, RAB11FIP1,
MAFB, FCGR1BP, STON1, CD200, ABHD2, SNN, NOTCH1, ADAMDEC1, NFATC3, ABAT, PI3, SLC15A2, FDPS, AGT, ATG2A, ZIC1, CD55, CASP10, CCDC85B, PLK1, AKR1C2, STAT6, SERPINA3, RERE, PLPP3,
CRISPLD2, CEMIP, PFN2, TMED3, EFEMP1, SLC29A1, ITM2A, ORM1, SPON1, EIF4G3, GOLGA8A, PLCB1, PDZD8, HMGCS1, MYOF, PLAT, SLC2A10, KRT17, ALDH2, GDF15, PITX1, C3, KLF4, PPP3CB, H2AC6,
MME, GBP1, NUPR1, IDO1, ATP5F1D, SCG5, CPE, SCGB2A2, PSMB8, TUSC3, BTG1, ASMTL, PTGER4, RCAN1, APOL3, IFI6, MXRA5, RARRES1, RPS6KA2, CDC20, CLTB, ZFAND5, PCCB, MEIS1, KLF6,
MAGEA11, RNASE4, DUSP4, H2BC9, MGST2, ABCD3, IGFBP3, XBP1, H4C3, VAMP3, AKR1C1, ZDHHC6, MFAP5, MARCKSL1, CEACAM8, GAS7, EIF2S2, NEBL, TGM2, TXNRD1, ATP1A2, HOPX, NT5E, RUNX1T1, VCAN,
PDLIM5, MAFF, NIBAN1, GPX4, PIK3R1, LEPR, NMT2, LXN, KCNMB1, DNAJB2, FABP4, ACAA1, MPZL2, HOMER1, ST6GAL1, STUB1, CXCL9, LPP, H1-2, TUBA4A, WEE1, GPM6B, BHMT2, TNFAIP2, LCP2,
PENK, ZBED2, IDUA, VGLL1, FTH1, ROBO1, KLHDC10, GBE1, PXMP2, ARG2, EPB41L4B, ILK, NSMF, CALU, HACD1, PSMC3, YWHAE, SECISBP2L, FOXO3, DEFA4, GBP2, TKTL1, PAPSS1, KRT18, SCUBE2,
NPAS2, PDGFRL, CA12, KRT6B, PNKP, PIK3C2B, ATP2A3, CFB, TMEM176B, FLRT2, RLN2, KRT4, SVIL, MUC5B, NPEPL1, SINHCAF, DDAH1, EMP1, RIDA, MALL, CDO1, PLN, KRT7, HPRT1, PHGDH,
PBX1, ELF3, ATF5, PLAAT4, NEFH, NQO1, SASH1, SDF4, GOLGA8B, CYTIP, MUC4, LDLR, HOXC6, CAMP, INPP4B, COL2A1, PAGE4, SKP2, PTN, TSPAN4, TSPAN3, PYCR1, KRT81, TMOD1, SERPINB13,
POLR3G, SHB, ARHGDIB, CEACAM7, CTH, BMP5, GPX2, PSMB9, SERPINA1, CEMIP2, MYH11, CDC25B, GDI1, ATP6V0D1, TNFAIP6, MUC16, WLS, NRCAM, WIF1, IFI27, AK1, ITPRID2, CILP, HOOK2, JUND,
CLDN4, CDH2, ZFP36L2, G0S2, MSLN, CRNN, OXCT1, KCTD12, AGPAT5, SELENBP1, CD320, TMX4, SLURP1, FGA, CST7, TGFBR3, RPS4Y1, WASHC4, FIS1, H2BC21, HBB, MEF2C, ATP1B1, CEACAM5, ALDH1A1,
ANKRD10, MITF, ENPEP, SNX10, SOX11, PTP4A3, CIRBP, F2R, SPRR1A, NMI, SPR, GSTM3, BIRC5, MOXD1, FOLR1, TXNIP, HIPK1, SLC7A11, G6PD, TPD52L1, PSD3, NDNF, FLNA, IER3, IMPDH2,
LTF, H2BC8, RYBP, DSE, TCEAL9, GSDME, HIP1R, SLC14A1, ACTG2, CHEK1, CYP1B1, GRWD1, CDKN2C, N4BP2L1, LTBP3, SCGB1A1, CXCL13, MID1IP1, PLEKHB1, JUN, CLIC4, CP, ARMCX2, JAK1, ANGPT1,
SORBS3, PRKACB, TP53, SERPINB2, PTGES, RBMS1, MFGE8, PRDX1

Set: DCLK2.MAPK7.PLK4.TNK1 CPC014 SKB 24H:BRD-K50387473-001-01-1:10
